Set: CPC006 NCIH2073 6H-rg 108-80.0
Species: Homo sapiens
Database: Enrichr library LINCS L1000 Chem Pert
Set type: genes differentially expressed after treatment with a drug or compound
Resource: https://clue.io/

Up-regulated or higher (131):
- ABI2 (abl interactor 2)
- ACHE (acetylcholinesterase (Yt blood group))
- ACTL7A (actin like 7A)
- AGRN (agrin)
- AHR (aryl hydrocarbon receptor)
- AIMP2 (aminoacyl tRNA synthetase complex interacting multifunctional protein 2)
- ALDH3B1 (aldehyde dehydrogenase 3 family member B1)
- ALDH6A1 (aldehyde dehydrogenase 6 family member A1)
- ALDOB (aldolase, fructose-bisphosphate B)
- AP1M2 (adaptor related protein complex 1 subunit mu 2)
- ARID1A (AT-rich interaction domain 1A)
- ART3 (ADP-ribosyltransferase 3 (inactive))
- ASIP (agouti signaling protein)
- ASL (argininosuccinate lyase)
- ATP2A3 (ATPase sarcoplasmic/endoplasmic reticulum Ca2+ transporting 3)
- ATP2C1 (ATPase secretory pathway Ca2+ transporting 1)
- ATRX (ATRX chromatin remodeler)
- AURKA (aurora kinase A)
- BBS4 (Bardet-Biedl syndrome 4)
- BCL6 (BCL6 transcription repressor)
- BLNK (B cell linker)
- BLOC1S1 (biogenesis of lysosomal organelles complex 1 subunit 1)
- BTF3 (basic transcription factor 3)
- BZW2 (basic leucine zipper and W2 domains 2)
- C1orf50 (chromosome 1 open reading frame 50)
- C3orf18 (chromosome 3 open reading frame 18)
- CACNA1G (calcium voltage-gated channel subunit alpha1 G)
- CAPZA2 (capping actin protein of muscle Z-line subunit alpha 2)
- CASC3 (CASC3 exon junction complex subunit)
- CCHCR1 (coiled-coil alpha-helical rod protein 1)
- CCNH (cyclin H)
- CD164 (CD164 molecule)
- CD47 (CD47 molecule)
- CD59 (CD59 molecule (CD59 blood group))
- CD86 (CD86 molecule)
- CD8A (CD8 subunit alpha)
- CDC42 (cell division cycle 42)
- CDV3 (CDV3 homolog)
- CHD1L (chromodomain helicase DNA binding protein 1 like)
- CHD3 (chromodomain helicase DNA binding protein 3)
- CIAPIN1 (cytokine induced apoptosis inhibitor 1)
- CNDP2 (carnosine dipeptidase 2)
- CRELD2 (CRELD disulfide isomerase 2)
- CTRB2 (chymotrypsinogen B2)
- DBT (dihydrolipoamide branched chain transacylase E2)
- DCUN1D4 (defective in cullin neddylation 1 domain containing 4)
- DDX3X (DEAD-box helicase 3 X-linked)
- DLK2 (delta like non-canonical Notch ligand 2)
- DNAJC9 (DnaJ heat shock protein family (Hsp40) member C9)
- DPY19L2P2 (DPY19L2 pseudogene 2)
- DSP (desmoplakin)
- DUSP7 (dual specificity phosphatase 7)
- EHD2 (EH domain containing 2)
- EID1 (EP300 interacting inhibitor of differentiation 1)
- ELK4 (ETS transcription factor ELK4)
- EPM2AIP1 (EPM2A interacting protein 1)
- EPN1 (epsin 1)
- EPS15 (epidermal growth factor receptor pathway substrate 15)
- FEZ2 (fasciculation and elongation protein zeta 2)
- FOXO3 (forkhead box O3)
- FZD1 (frizzled class receptor 1)
- GET1 (guided entry of tail-anchored proteins factor 1)
- GLO1 (glyoxalase I)
- GNB1L (G protein subunit beta 1 like)
- GNS (glucosamine (N-acetyl)-6-sulfatase)
- GPATCH8 (G-patch domain containing 8)
- GRWD1 (glutamate rich WD repeat containing 1)
- H3C11 (H3 clustered histone 11)
- HESX1 (HESX homeobox 1)
- HFE (homeostatic iron regulator)
- HIF1A (hypoxia inducible factor 1 subunit alpha)
- HOXC13 (homeobox C13)
- HPGD (15-hydroxyprostaglandin dehydrogenase)
- IFNA2 (interferon alpha 2)
- IGF2R (insulin like growth factor 2 receptor)
- IGFALS (insulin like growth factor binding protein acid labile subunit)
- INSL3 (insulin like 3)
- ITFG2 (integrin alpha FG-GAP repeat containing 2)
- ITSN1 (intersectin 1)
- KIRREL1 (kirre like nephrin family adhesion molecule 1)
- KNG1 (kininogen 1)
- KNOP1 (lysine rich nucleolar protein 1)
- KPNA6 (karyopherin subunit alpha 6)
- LAMB4 (laminin subunit beta 4)
- LEF1 (lymphoid enhancer binding factor 1)
- LPAR2 (lysophosphatidic acid receptor 2)
- LST1 (leukocyte specific transcript 1)
- MACIR (macrophage immunometabolism regulator)
- MAPRE3 (microtubule associated protein RP/EB family member 3)
- MPC2 (mitochondrial pyruvate carrier 2)
- NFIB (nuclear factor I B)
- NISCH (nischarin)
- NOL3 (nucleolar protein 3)
- NR0B1 (nuclear receptor subfamily 0 group B member 1)
- NR1I2 (nuclear receptor subfamily 1 group I member 2)
- NR3C1 (nuclear receptor subfamily 3 group C member 1)
- NUMA1 (nuclear mitotic apparatus protein 1)
- NUP188 (nucleoporin 188)
- OPRM1 (opioid receptor mu 1)
- PAPPA2 (pappalysin 2)
- PDE4DIP (phosphodiesterase 4D interacting protein)
- PHC1 (polyhomeotic homolog 1)
- PIK3C3 (phosphatidylinositol 3-kinase catalytic subunit type 3)
- PLXNB1 (plexin B1)
- PLXNC1 (plexin C1)
- PRDM2 (PR/SET domain 2)
- PRPF4 (pre-mRNA splicing tri-snRNP complex factor PRPF4)
- PSIP1 (PC4 and SRSF1 interacting protein 1)
- PYGL (glycogen phosphorylase L)
- RALBP1 (ralA binding protein 1)
- RASGRF1 (Ras protein specific guanine nucleotide releasing factor 1)
- RFX5 (regulatory factor X5)
- RREB1 (ras responsive element binding protein 1)
- RRP1B (ribosomal RNA processing 1B)
- RTF1 (RTF1 homolog, Paf1/RNA polymerase II complex component)
- SLC26A1 (solute carrier family 26 member 1)
- SMAD3 (SMAD family member 3)
- SNX6 (sorting nexin 6)
- SPATA6 (spermatogenesis associated 6)
- SPATA7 (spermatogenesis associated 7)
- SPDEF (SAM pointed domain containing ETS transcription factor)
- SYK (spleen associated tyrosine kinase)
- SYNE2 (spectrin repeat containing nuclear envelope protein 2)
- TBXA2R (thromboxane A2 receptor)
- TMEM267 (transmembrane protein 267)
- TMEM94 (transmembrane protein 94)
- TMT1A (thiol methyltransferase 1A)
- TRAK2 (trafficking kinesin protein 2)
- UTP25 (UTP25 small subunit processome component)
- ZBTB35 (zinc finger and BTB domain containing 35)
- ZNF395 (zinc finger protein 395)

Down-regulated or lower (148):
- ADAM19 (ADAM metallopeptidase domain 19)
- ZDHHC6 (zDHHC palmitoyltransferase 6)
- ANGPTL2 (angiopoietin like 2)
- CDC14B (cell division cycle 14B)
- ZSCAN16 (zinc finger and SCAN domain containing 16)
- SLC19A4P (solute carrier family 19 member 4, pseudogene)
- ATP5MG (ATP synthase membrane subunit g)
- NRIP3 (nuclear receptor interacting protein 3)
- HGH1 (HGH1 cochaperone)
- BDH2 (3-hydroxybutyrate dehydrogenase 2)
- RPAP1 (RNA polymerase II associated protein 1)
- ENPP1 (ectonucleotide pyrophosphatase/phosphodiesterase 1)
- DGAT1 (diacylglycerol O-acyltransferase 1)
- KDR (kinase insert domain receptor)
- ASMT (acetylserotonin O-methyltransferase)
- ABHD6 (abhydrolase domain containing 6, acylglycerol lipase)
- ZNF839 (zinc finger protein 839)
- ST8SIA3 (ST8 alpha-N-acetyl-neuraminide alpha-2,8-sialyltransferase 3)
- IKBKE (inhibitor of nuclear factor kappa B kinase subunit epsilon)
- TCF12 (transcription factor 12)
- ESRP2 (epithelial splicing regulatory protein 2)
- CUX2 (cut like homeobox 2)
- BTBD3 (BTB domain containing 3)
- ARSD (arylsulfatase D)
- CTSE (cathepsin E)
- MELK (maternal embryonic leucine zipper kinase)
- CDK5R1 (cyclin dependent kinase 5 regulatory subunit 1)
- IGHM (immunoglobulin heavy constant mu)
- CASK (calcium/calmodulin dependent serine protein kinase)
- GUSBP11 (GUSB pseudogene 11)
- CCR3 (C-C motif chemokine receptor 3)
- ANXA11 (annexin A11)
- ST3GAL6 (ST3 beta-galactoside alpha-2,3-sialyltransferase 6)
- ZSCAN12 (zinc finger and SCAN domain containing 12)
- IDH2 (isocitrate dehydrogenase (NADP(+)) 2)
- GJB3 (gap junction protein beta 3)
- KIAA0509
- PRRC2A (proline rich coiled-coil 2A)
- P2RY2 (purinergic receptor P2Y2)
- ZNHIT2 (zinc finger HIT-type containing 2)
- NPHS1 (NPHS1 adhesion molecule, nephrin)
- GNAQ (G protein subunit alpha q)
- TANC2 (tetratricopeptide repeat, ankyrin repeat and coiled-coil containing 2)
- PNMA2 (PNMA family member 2)
- ABCG1 (ATP binding cassette subfamily G member 1)
- ALMS1 (ALMS1 centrosome and basal body associated protein)
- YRDC (yrdC N6-threonylcarbamoyltransferase domain containing)
- TNIP1 (TNFAIP3 interacting protein 1)
- TRMT5 (tRNA methyltransferase 5)
- NR2F6 (nuclear receptor subfamily 2 group F member 6)
- AGER (advanced glycosylation end-product specific receptor)
- PMPCA (peptidase, mitochondrial processing subunit alpha)
- NALF2 (NALCN channel auxiliary factor 2)
- NOX1 (NADPH oxidase 1)
- ITGB3 (integrin subunit beta 3)
- PNLIPRP2 (pancreatic lipase related protein 2 (gene/pseudogene))
- AGPAT2 (1-acylglycerol-3-phosphate O-acyltransferase 2)
- NRTN (neurturin)
- DAPK3 (death associated protein kinase 3)
- RPP38 (ribonuclease P/MRP subunit p38)
- GDF2 (growth differentiation factor 2)
- BTF3P11 (basic transcription factor 3 pseudogene 11)
- ACOT7 (acyl-CoA thioesterase 7)
- ARPC2 (actin related protein 2/3 complex subunit 2)
- DTX3 (deltex E3 ubiquitin ligase 3)
- RBCK1 (RANBP2-type and C3HC4-type zinc finger containing 1)
- CCDC30 (coiled-coil domain containing 30)
- DDR2 (discoidin domain receptor tyrosine kinase 2)
- ZYX (zyxin)
- LINC01565 (long independently transcribed non-coding RNA 1565)
- DLG1 (discs large MAGUK scaffold protein 1)
- TAF6 (TATA-box binding protein associated factor 6)
- KLHL26 (kelch like family member 26)
- RABEPK (Rab9 effector protein with kelch motifs)
- GUSB (glucuronidase beta)
- JMJD7 (jumonji domain containing 7)
- CD55 (CD55 molecule (Cromer blood group))
- ATXN3 (ataxin 3)
- GFPT1 (glutamine--fructose-6-phosphate transaminase 1)
- ASAP3 (ArfGAP with SH3 domain, ankyrin repeat and PH domain 3)
- IPO7 (importin 7)
- ACTN2 (actinin alpha 2)
- CASP1 (caspase 1)
- IL1R1 (interleukin 1 receptor type 1)
- ZNHIT1 (zinc finger HIT-type containing 1)
- IGFBP2 (insulin like growth factor binding protein 2)
- TF (transferrin)
- TMEM109 (transmembrane protein 109)
- DPT (dermatopontin)
- ATP9A (ATPase phospholipid transporting 9A)
- AFF1 (ALF transcription elongation factor 1)
- ARFGAP1 (ARF GTPase activating protein 1)
- HLA-DRA (major histocompatibility complex, class II, DR alpha)
- HUNK (hormonally up-regulated Neu-associated kinase)
- OXA1L (OXA1L mitochondrial inner membrane insertase)
- LRRC14 (leucine rich repeat containing 14)
- NPBWR2 (neuropeptides B and W receptor 2)
- ZNRF4 (zinc and ring finger 4)
- TMEM230 (transmembrane protein 230)
- FBRS (fibrosin)
- TALDO1 (transaldolase 1)
- NPAS2 (neuronal PAS domain protein 2)
- STEAP1B (STEAP family member 1B)
- ATP2C1 (ATPase secretory pathway Ca2+ transporting 1)
- DCC (DCC netrin 1 receptor)
- ITGA8 (integrin subunit alpha 8)
- PTGDR (prostaglandin D2 receptor)
- HUS1 (HUS1 checkpoint clamp component)
- GDF10 (growth differentiation factor 10)
- EPS8 (EGFR pathway substrate 8, signaling adaptor)
- PMP22 (peripheral myelin protein 22)
- ZNF93 (zinc finger protein 93)
- RAB3GAP1 (RAB3 GTPase activating protein catalytic subunit 1)
- DOCK6 (dedicator of cytokinesis 6)
- AIPL1 (AIP like 1 HSP90 co-chaperone)
- PRB1 (proline rich protein BstNI subfamily 1)
- ZZEF1 (zinc finger ZZ-type and EF-hand domain containing 1)
- PDIA6 (protein disulfide isomerase family A member 6)
- ISYNA1 (inositol-3-phosphate synthase 1)
- ZRSR2 (zinc finger CCCH-type, RNA binding motif and serine/arginine rich 2)
- DNAJC6 (DnaJ heat shock protein family (Hsp40) member C6)
- KIAA0894
- ERV3-2 (endogenous retrovirus group 3 member 2)
- HEXIM1 (HEXIM P-TEFb complex subunit 1)
- FOXJ1 (forkhead box J1)
- IL12A (interleukin 12A)
- COL4A3 (collagen type IV alpha 3 chain)
- FOXC2 (forkhead box C2)
- CDX1 (caudal type homeobox 1)
- ARHGEF3 (Rho guanine nucleotide exchange factor 3)
- DCAF11 (DDB1 and CUL4 associated factor 11)
- AP1S2 (adaptor related protein complex 1 subunit sigma 2)
- CLEC7A (C-type lectin domain containing 7A)
- NRSN2 (neurensin 2)
- DCXR (dicarbonyl and L-xylulose reductase)
- CCDC81 (coiled-coil domain containing 81)
- CDC14A (cell division cycle 14A)
- NAXD (NAD(P)HX dehydratase)
- TBC1D13 (TBC1 domain family member 13)
- GDF11 (growth differentiation factor 11)
- FYN (FYN proto-oncogene, Src family tyrosine kinase)
- ATG12 (autophagy related 12)
- DTX2 (deltex E3 ubiquitin ligase 2)
- ACAA2 (acetyl-CoA acyltransferase 2)
- CLEC11A (C-type lectin domain containing 11A)
- LBP (lipopolysaccharide binding protein)
- PTPN21 (protein tyrosine phosphatase non-receptor type 21)
- PPM1H (protein phosphatase, Mg2+/Mn2+ dependent 1H)
